Organism: Homo sapiens
Source: Enrichr library LINCS L1000 Chem Pert Consensus Sigs
Set type: genes differentially expressed after treatment with a drug or compound
Resource: https://maayanlab.cloud/sigcom-lincs/#/Download

Up-regulated or higher (241):
KDM6A, HIC2, ZFAND5, MAFB, GAL, MED17, ARHGEF2, NFE2L1, CLTB, SOWAHC, DNAJC3, CEBPB, CCDC86, COQ10B, LTF, EIF2AK3, SAT1, JMJD6, ISG20, SLC2A3, HSPA1A, TNFRSF21, SGK1, RHOB, ZFP36,
NSDHL, ELL2, CTH, IL6R, STK17A, RAPGEF2, MT1M, CEBPG, RGS2, SRPRA, EIF5, BMP2, PIGA, PSAT1, SERPINF1, SCGB1D2, SLC3A2, AKR1C2, ANKRD12, ASNS, UBB, MAPKAPK5, CEMIP, GABARAPL1, STAM,
DDX21, HMOX1, MICB, RUNX3, SH3BGR, ARMCX3, CKS2, CHIC2, MEF2A, GLA, PRG2, GPC3, SOD2, MFAP2, ZNF222, MSX1, IFRD1, HSPA2, ATF4, CXCL13, S100P, CXCL2, STC2, ERP29, DDIT4,
ATF3, BCAS2, HSP90AA1, ADM, DCP1A, GADD45A, CXCL8, PPP1R15A, NUP58, TNFAIP3, LARP6, HLA-DQA1, MXD1, KCMF1, GCLM, KDM7A, XBP1, HSPA4L, ABHD5, MAPK6, PTP4A1, HSPH1, HYOU1, AIM2, HK2,
TES, SLC7A11, SMIM7, TUFT1, ZCCHC8, NXF1, MCL1, HERPUD1, RSRC2, SLC2A1, USPL1, DNAJB1, KLF10, ZNF394, RIPK2, NFIL3, RELB, CITED2, MAP1LC3B, KRT16, ZNF263, COL4A5, UGDH, CHORDC1, HSPA9,
MAFF, GCH1, ZC3HAV1, NAMPT, CHAC1, IER5, NDEL1, SRC, HSPB8, MICAL2, BAMBI, SERPINA1, DNAJB9, CDKN1A, GADD45B, HSPA8, OFD1, GPRC5A, ITPKB, ID1, MBOAT7, HSPE1, TMEM41B, JAK1, SPAG9,
NPC1, CCL20, KLHL21, SLC7A5, SERPINH1, MTHFD2, CCDC59, KIAA0513, NEU1, JUNB, SCYL2, SLC6A14, PLIN2, HSPA6, TRIB3, SUCO, KDM3A, CYP4B1, MKNK2, NR4A2, MAFG, MAN2A1, CD55, HSPA5, COL2A1,
PMAIP1, PDZD8, DDIT3, SIK1, TENT5A, VEGFA, HSP90AB1, UFD1, DNAJC6, MMP1, KLF6, CXCL3, GPM6B, SLC30A1, CHI3L2, SLC38A2, YPEL5, CYB5R1, IDI1, BTG3, PSME4, DENND1B, PTX3, PSAP, PFKFB3,
AHSA1, CNOT4, CBLL1, BRD4, JOSD1, TOB2, DNAJA1, DLX2, SCGB2A1, SLC39A14, MUC5B, LHFPL2, PELI1, ZNF331, FTH1, FRS2, DLK1, RLF, YRDC, AGO2, ODC1, EIF1, DUSP2, NDRG1, ME1,
SERPINA3, BAG3, DNAJB4, TXNRD1, PIR, HSPD1, AKR1C1, CACYBP, RNF19B, CRYAB, NFATC3, MMP10, HBEGF, TBX3, OSER1, GEM

Down-regulated or lower (246):
AASDHPPT ABCC3 ABHD14A ACADM ACOX2 ACP6 ADGRF5 ADH1B ADIPOQ ADIRF AGTR1 AKAP12 ALCAM ALDH1A3 ALDH3A2 ALDOB AOX1 AP5M1 APOLD1 ARHGAP29 ARL6IP5 ARMC1 ASPH B4GAT1 BASP1
BCHE BHLHE41 BICC1 BLNK BUB1 CA12 CANT1 CBR4 CCDC85B CCN1 CCNA2 CCNB2 CCNF CCR1 CD200 CD302 CD93 CDC20 CDH5 CDK1 CDKN3 CEACAM5 CENPF CEP55 CFD
CFI CHCHD7 CHN2 CHSY1 CLEC11A COA3 CRYBG1 CTSC CUEDC2 CXCL12 CYP2E1 DACH1 DCPH1 DEFA5 DEGS1 DGLUCY DLGAP5 DMXL2 DNAAF2 DPM3 DPY19L4 DPYSL3 DUT ECT2 ELK3
EPN2 ERAP2 ERBB2 ERLIN1 ERLIN2 F12 F13A1 F2R FABP4 FAM111A FAM216A FBN1 FKBP3 FOXN3 GALNT7 GATM GCA GINS1 GLOD4 GNG11 GPM6A GPSM2 GPX1 GRAMD1C GRB14
GREM1 HDHD5 HMMR HNMT HOXA10 HOXC6 HSD11B1 ICMT IFIT1 IGFBP4 IGFBP5 IMPDH2 INHBB IRS1 ITGA3 JADE2 KANK2 KCNJ16 KIF11 KIF18B KIF20A KRT7 KRT8 LAMA5 LEPR
LGALS4 LOXL1 LRFN4 LRIG1 MAB21L2 MACROD1 MCM4 MEIS1 MET MGAT2 MGST2 MMD MME MRPL15 MRPL40 MRPS16 MTCL2 MYB MYOF NCAM1 NDUFA3 NDUFA7 NDUFAF3 NDUFC1 NDUFS6
NDUFS7 NEK2 NFIB NID2 NME3 NMU NPY1R NR2F1 NRN1 NRP1 NT5E NUDT6 OLFM4 OXLD1 PAN2 PATZ1 PBLD PBX1 PBX3 PCCA PCGF2 PCK1 PCP4 PDGFD PDGFRA
PDSS2 PEG10 PEX11B PIK3C2B PLA1A PLAAT3 PLCB4 PLIN1 PLS1 PLSCR4 PODXL POLG2 POLR2I PPP1R14B PPP3CA PRDX3 PSD3 PSMB8 PSRC1 PTGIS PTTG1 RAB11A RAMP1 RARRES1 RASSF4
RBM3 REG1A REG3A RIN2 RPS4Y1 RPS6KA1 RRS1 S100A8 SCAND1 SCD5 SCNN1A SERPINB6 SFRP1 SGCE SH3BGRL SH3BP4 SLC35A5 SLC37A4 SLC4A4 SLC75A1 SMARCA4 SORL1 SOX11 SUCLG2 SUV39H1
TFF1 TFF3 TFPI2 THYN1 TIMM9 TLR4 TM9SF3 TNFSF10 TNS3 TOP2A TRIP13 TSPAN12 TSPAN4 TSPAN8 TST TYRP1 UGT2B28 VEGFC ZBED2 ZBTB18 ZFHX4

Gene set: z-leu3-VS
